Gene set: BC-53-HT63_1uM
Species: Homo sapiens
Database: Harmonizome dataset NIBR DRUG-seq U2OS MoA Box Gene Expression Profiles
Description: Dose=1uM, Olomoucine, CDK1 Inhibitors;Inhibitors of Signal Transduction Pathways;CDK2 Inhibitors;CDK5 Inhibitors targeting CDK1, CDK2, CDK5 (Novartis, 4592)
Link: https://pubchem.ncbi.nlm.nih.gov/compound/4592
Set type: drug perturbation
Association: gene-drug perturbation associations by differential expression of gene following drug perturbation
Measurement: gene expression by RNA-seq

Increased expression (14):
RPL35 MYL2 FBXW5 SDF2L1 MYL12B LMNA GNA12 FAU ROMO1 GAPDH SCAND1 NSUN5 VAMP5 COX6B1

Decreased expression (8):
- MMP9 (matrix metallopeptidase 9)
- ZNF740 (zinc finger protein 740)
- NIPA1 (NIPA magnesium transporter 1)
- TNFRSF1A (TNF receptor superfamily member 1A)
- FJX1 (four-jointed box kinase 1)
- CMIP (c-Maf inducing protein)
- TSPAN3 (tetraspanin 3)
- MAGED1 (MAGE family member D1)
